AF-40-QU33_0.01uM
Homo sapiens, Harmonizome dataset NIBR DRUG-seq U2OS MoA Box Gene Expression Profiles

Dose=0.01uM, N-[4-[(4aR,8aS)-3,4,4a,5,6,7,8,8a-octahydro-2H-quinoline-1-carbonyl]phenyl]-4-fluorobenzamide, 11-beta-Hydroxysteroid Dehydrogenase Type 1 (11beta-HSD1) Inhibitors targeting HSD11B1 (Novartis, 11682374)

Link: https://pubchem.ncbi.nlm.nih.gov/compound/11682374
Set type: drug perturbation
Association: gene-drug perturbation associations by differential expression of gene following drug perturbation
Measurement: gene expression by RNA-seq

Increased expression (3):
TMEM258, PQBP1, CRYAB

Decreased expression (2):
EGFL8, RSAD1
